Organism: Homo sapiens
Source: Enrichr library LINCS L1000 Chem Pert
Set type: genes differentially expressed after treatment with a drug or compound
Resource: https://clue.io/

Up-regulated or higher (8):
- ALG12 (ALG12 alpha-1,6-mannosyltransferase)
- CEP97 (centrosomal protein 97)
- DPY19L2P2 (DPY19L2 pseudogene 2)
- KDM4B (lysine demethylase 4B)
- KNOP1 (lysine rich nucleolar protein 1)
- NOTCH1 (notch receptor 1)
- TOX4 (TOX high mobility group box family member 4)
- ZXDC (ZXD family zinc finger C)

Down-regulated or lower (8):
APC, ATP2A3, FEZ2, MAP3K4, PHGDH, POLB, RETREG2, SESN1

Gene list: CPC004 VCAP 24H-toremifene-10.0
